Gene set: vidarabine-2706
Species: Homo sapiens
Database: Harmonizome dataset CMAP Signatures of Differentially Expressed Genes for Small Molecules
Set type: small molecule perturbation
Association: gene-small molecule associations by differential expression of gene following small molecule perturbation
Measurement: gene expression by microarray

Increased expression (99):
MYO7A, PRKACA, IL24, KRT31, DYRK1B, PAPSS2, NRG1, CREB3L1, PTGDS, SNX1, TGFB1, FLJ11292, ING2, RAPSN, KCNS1, MAN1A2, P2RY11, DEPP1, MMP14, EXTL3, TNFRSF13B, GPR3, COL8A2, PTGER3, DRD2,
G0S2, CCL22, UTP14A, PCLO, DBP, INTS15, ZBTB17, SYNDIG1, IL1RAPL2, CYB561, HYAL1, SYTL2, PPP1R13B, PNPLA3, HAPLN1, CNGB3, WWP2, NXPE4, GLRB, H2AC14, RGS12, PRELID3A, MTARC1, KRT8P12, DOCK9,
SLC18A2, ALDOB, GABARAPL3, SMC1A, KMO, NPY4R, AURKA, RBFOX1, KPLCE, DPP4, FCAR, EHMT1, CCDC198, SLC35C1, MUC1, COL14A1, SSX1, USP27X, AK1, EDNRA, SLC5A2, ACACB, GNAS, ADAMTS7, SLC2A8,
VPS13B, LRRC23, GUK1, ADCK2, TANC2, CD6, HOXA1, KSR1, RPH3A, SIX3, HAP1, L1TD1, ABCB4, INSR, IL1A, TLR4, SIPA1L1, SOCS3, SGCD, IBSP, FGF6, TTC38, MTHFR, RASGRP2

Decreased expression (99):
- DCAF13 (DDB1 and CUL4 associated factor 13)
- ZNF254 (zinc finger protein 254)
- FBRS (fibrosin)
- TSPAN13 (tetraspanin 13)
- PCDHGB5 (protocadherin gamma subfamily B, 5)
- FGL1 (fibrinogen like 1)
- RPL10L (ribosomal protein L10 like)
- RAP1GAP2 (RAP1 GTPase activating protein 2)
- UPP1 (uridine phosphorylase 1)
- PCDH12 (protocadherin 12)
- CENPE (centromere protein E)
- PLD3 (phospholipase D family member 3)
- UPB1 (beta-ureidopropionase 1)
- CCDC85C (coiled-coil domain containing 85C)
- CD68 (CD68 molecule)
- CFAP45 (cilia and flagella associated protein 45)
- MYL5 (myosin light chain 5)
- REM1 (RRAD and GEM like GTPase 1)
- KCNMB3 (potassium calcium-activated channel subfamily M regulatory beta subunit 3)
- IRS1 (insulin receptor substrate 1)
- SCG5 (secretogranin V)
- ZNF492 (zinc finger protein 492)
- SETD1A (SET domain containing 1A, histone lysine methyltransferase)
- OVGP1 (oviductal glycoprotein 1)
- IL2 (interleukin 2)
- DLGAP5 (DLG associated protein 5)
- NOL10 (nucleolar protein 10)
- HDAC7 (histone deacetylase 7)
- RPS6KA4 (ribosomal protein S6 kinase A4)
- CASS4 (Cas scaffold protein family member 4)
- SRPX (sushi repeat containing protein X-linked)
- COLQ (collagen like tail subunit of asymmetric acetylcholinesterase)
- SLC12A8 (solute carrier family 12 member 8)
- INCENP (inner centromere protein)
- PLOD1 (procollagen-lysine,2-oxoglutarate 5-dioxygenase 1)
- PIN1 (peptidylprolyl cis/trans isomerase, NIMA-interacting 1)
- ARMCX4 (armadillo repeat containing X-linked 4)
- REC8 (REC8 meiotic cohesin complex component)
- COL9A2 (collagen type IX alpha 2 chain)
- CYP7B1 (cytochrome P450 family 7 subfamily B member 1)
- RIBC2 (RIB43A domain with coiled-coils 2)
- PLK1 (polo like kinase 1)
- PIR (pirin)
- CTNNBIP1 (catenin beta interacting protein 1)
- EPHB6 (EPH receptor B6)
- RHBDF1 (rhomboid 5 homolog 1)
- MAGEF1 (MAGE family member F1)
- TESK1 (testis associated actin remodelling kinase 1)
- ZNF408 (zinc finger protein 408)
- SH2D4A (SH2 domain containing 4A)
- STARD3 (StAR related lipid transfer domain containing 3)
- C8orf44 (chromosome 8 putative open reading frame 44)
- S1PR4 (sphingosine-1-phosphate receptor 4)
- CTAGE9 (CTAGE family member 9)
- SMARCD3 (SWI/SNF related BAF chromatin remodeling complex subunit D3)
- STEAP1 (STEAP family member 1)
- KLHL27 (kelch like family member 27)
- PADI2 (peptidyl arginine deiminase 2)
- ATG9A (autophagy related 9A)
- CFP (complement factor properdin)
- IGFBP2 (insulin like growth factor binding protein 2)
- NINJ2 (ninjurin 2)
- FAM120C (family with sequence similarity 120 member C)
- TTLL1 (TTL family tubulin polyglutamylase complex subunit L1)
- GPC3 (glypican 3)
- NFKBIB (NFKB inhibitor beta)
- EFNA4 (ephrin A4)
- NOCT (nocturnin)
- SPAG4 (sperm associated antigen 4)
- TEAD3 (TEA domain transcription factor 3)
- DYNC2H1 (dynein cytoplasmic 2 heavy chain 1)
- TPM3 (tropomyosin 3)
- EYA3 (EYA transcriptional coactivator and phosphatase 3)
- CCT6B (chaperonin containing TCP1 subunit 6B)
- MRPL44 (mitochondrial ribosomal protein L44)
- RHBDF2 (rhomboid 5 homolog 2)
- EHD3 (EH domain containing 3)
- OR2F1 (olfactory receptor family 2 subfamily F member 1)
- GK3 (glycerol kinase 3)
- MTNAP1 (mitochondrial nucleoid associated protein 1)
- ECI2 (enoyl-CoA delta isomerase 2)
- LGALS4 (galectin 4)
- ERCC6 (ERCC excision repair 6, chromatin remodeling factor)
- ADGRE3 (adhesion G protein-coupled receptor E3)
- FBXW4P1 (F-box and WD repeat domain containing 4 pseudogene 1)
- EFNA3 (ephrin A3)
- SCML2 (Scm polycomb group protein like 2)
- H1-4 (H1.4 linker histone, cluster member)
- ZNF76 (zinc finger protein 76)
- MEP1B (meprin A subunit beta)
- YPEL1 (yippee like 1)
- GNB1L (G protein subunit beta 1 like)
- GALK1 (galactokinase 1)
- LOC257152
- CDC20 (cell division cycle 20)
- PLEKHF1 (pleckstrin homology and FYVE domain containing 1)
- GPR20 (G protein-coupled receptor 20)
- C1orf159 (chromosome 1 open reading frame 159)
- CAMKMT (calmodulin-lysine N-methyltransferase)
